LJP006 MDAMB231 24H-saracatinib-3.33
Homo sapiens, Enrichr library LINCS L1000 Chem Pert

Set type: genes differentially expressed after treatment with a drug or compound
Resource: https://clue.io/

Up-regulated or higher (77):
- LSS (lanosterol synthase)
- QPRT (quinolinate phosphoribosyltransferase)
- AHNAK2 (AHNAK nucleoprotein 2)
- ALDOC (aldolase, fructose-bisphosphate C)
- PROS1 (protein S)
- ACOX2 (acyl-CoA oxidase 2)
- GLRX (glutaredoxin)
- SC5D (sterol-C5-desaturase)
- REEP1 (receptor accessory protein 1)
- DHCR24 (24-dehydrocholesterol reductase)
- ERG28 (ergosterol biosynthesis 28 homolog)
- SQLE (squalene epoxidase)
- VAMP8 (vesicle associated membrane protein 8)
- DDIT4 (DNA damage inducible transcript 4)
- SOX4 (SRY-box transcription factor 4)
- DSG1 (desmoglein 1)
- FOXO4 (forkhead box O4)
- TFPI (tissue factor pathway inhibitor)
- MINDY1 (MINDY lysine 48 deubiquitinase 1)
- TPP1 (tripeptidyl peptidase 1)
- PHLDA2 (pleckstrin homology like domain family A member 2)
- DHCR7 (7-dehydrocholesterol reductase)
- ETV1 (ETS variant transcription factor 1)
- BEX3 (brain expressed X-linked 3)
- MSMO1 (methylsterol monooxygenase 1)
- CETN2 (centrin 2)
- TM7SF2 (transmembrane 7 superfamily member 2)
- SFRP1 (secreted frizzled related protein 1)
- HMGCS1 (3-hydroxy-3-methylglutaryl-CoA synthase 1)
- HSD17B7 (hydroxysteroid 17-beta dehydrogenase 7)
- HMGCR (3-hydroxy-3-methylglutaryl-CoA reductase)
- TNFSF10 (TNF superfamily member 10)
- NEAT1 (nuclear paraspeckle assembly transcript 1)
- FADS2 (fatty acid desaturase 2)
- KDM3A (lysine demethylase 3A)
- TM4SF4 (transmembrane 4 L six family member 4)
- INSIG2 (insulin induced gene 2)
- NSDHL (NAD(P) dependent 3-beta-hydroxysteroid dehydrogenase NSDHL)
- SLC6A14 (solute carrier family 6 member 14)
- CCNG2 (cyclin G2)
- AREG (amphiregulin)
- DUSP4 (dual specificity phosphatase 4)
- LIMCH1 (LIM and calponin homology domains 1)
- IDI1 (isopentenyl-diphosphate delta isomerase 1)
- AGR2 (anterior gradient 2, protein disulphide isomerase family member)
- INSIG1 (insulin induced gene 1)
- CYP51A1 (cytochrome P450 family 51 subfamily A member 1)
- ASCL1 (achaete-scute family bHLH transcription factor 1)
- SREBF2 (sterol regulatory element binding transcription factor 2)
- RALGDS (ral guanine nucleotide dissociation stimulator)
- PERP (p53 apoptosis effector related to PMP22)
- IDS (iduronate 2-sulfatase)
- KDM5A (lysine demethylase 5A)
- DNAJC12 (DnaJ heat shock protein family (Hsp40) member C12)
- FDPS (farnesyl diphosphate synthase)
- LPIN1 (lipin 1)
- MMP1 (matrix metallopeptidase 1)
- LDLR (low density lipoprotein receptor)
- SCD (stearoyl-CoA desaturase)
- QPCT (glutaminyl-peptide cyclotransferase)
- TUBA1A (tubulin alpha 1a)
- HLA-DMA (major histocompatibility complex, class II, DM alpha)
- CXADR (CXADR cell adhesion molecule)
- SESN1 (sestrin 1)
- TIMP3 (TIMP metallopeptidase inhibitor 3)
- BNIP3L (BCL2 interacting protein 3 like)
- ZMYND8 (zinc finger MYND-type containing 8)
- KDM6A (lysine demethylase 6A)
- ADGRG1 (adhesion G protein-coupled receptor G1)
- NUPR1 (nuclear protein 1, transcriptional regulator)
- DLK1 (delta like non-canonical Notch ligand 1)
- YPEL5 (yippee like 5)
- FDFT1 (farnesyl-diphosphate farnesyltransferase 1)
- DUSP6 (dual specificity phosphatase 6)
- FADS1 (fatty acid desaturase 1)
- ELF1 (E74 like ETS transcription factor 1)
- CST1 (cystatin SN)

Down-regulated or lower (44):
CA2 NELL2 AKAP12 HSPA2 TMEM176A CDC20 CD27 MAL OLFM1 PI3 RCAN1 GINS2 HOXB7 RUBCNL CAMK2N1 IL32 CCDC86 PLA2G2A TRBC1 CD8A ALDH1A3 SERPINE1 TAGLN ANPEP LCK
SLC16A1 VOPP1 LEF1 DBF4 CAV1 TCL1A NNMT CXCL13 MYBL1 GINS1 ADM CCNA2 GZMA BCL2 JCHAIN KRT17 GZMB POLE2 ID1
